Organism: Homo sapiens
Source: Harmonizome dataset Carcinogenome Chemical Perturbation Carcinogenicity Signatures
Set type: small molecule perturbation
Association: gene-small molecule perturbation associations by differential expression of gene following small molecule perturbation
Measurement: gene expression by L1000 assay

Increased expression (67):
MAP7, MEST, CHMP6, P4HTM, MOK, HERC6, BPHL, NOTCH1, ST3GAL5, CXCL2, CASP2, E2F2, RRAGA, HOXA10-HOXA9, MAP3K4, PMM2, RELB, GPER1, PRR15L, TREM1, CXCR4, PEX11A, CLPX, SMARCD2, HOXA10,
PEX13, CD40, CCNF, SLC27A3, FZD7, RAB21, RXYLT1, SELENOW, SLC4A5, GABBR2, MICAL3, GPSM2, NMU, ACP2, DDX10, KLK5, SSR3, GABRA6, DEFB126, FAM204A, ZBTB18, CSPG4, ASCL2, CSRP3, TIMM22,
FSD1, SRPK3, GABRG3, QPCTL, TNFRSF6B, STK25, NT5E, IRX4, EPHA4, CHRND, PTGS2, SERPINH1, BSN, EPPK1, ANKRD34C, GRIN2C, PRPF3

Decreased expression (54):
VAT1, PCNA, RFC2, GOLT1B, ST6GALNAC2, RPS4Y1, UBE3C, ADI1, KDM3A, CCDC86, TNFRSF21, COG7, THAP11, IARS2, UGDH, GNAS, ITGB1BP1, EDEM1, SNX11, CASP7, RAI14, PPP2R5E, DNTTIP2, TWF2, FBXL12,
CD320, DDX3Y, IDH1, TLR4, TLCD3A, GPN1, ANXA5, TIGAR, EIF5, ZNF706, GOLPH3, WBP11, S100A11, RBM15B, BOLA2B, FABP5, SRP14, GDE1, ATG101, SMARCE1, GCLM, MTMR14, PRCC, WASHC4, YIPF5,
TUBA1B, TEX264, TBX2, RGS19

Gene set: CRCGN010_HEPG2_24H:B23
1-nitronaphthalene 2.5 um perturbation at 24 h in HEPG2 (Carcinogenome)
